Gene set: LJP007 HEPG2 24H-DCC-2036-10
Species: Homo sapiens
Database: Enrichr library LINCS L1000 Chem Pert
Set type: genes differentially expressed after treatment with a drug or compound
Resource: https://clue.io/

Up-regulated or higher (70):
DHRS2, CP, F13A1, SCD5, MSX1, CLDN8, VNN1, PLAAT4, TFAP2B, PDCD4, HOXB6, TMPRSS3, ENTPD1, GPR183, CRISPLD2, WIF1, HLA-DRB1, COL15A1, HLA-DMA, COL3A1, MAGEA3, CFH, CLEC2B, PNP, SSX1,
CYP1B1, IFITM1, FTH1, DUSP22, COL1A2, DRC9, SEPTIN8, CCL8, TM9SF3, CYP1A1, CRISP3, CD47, COL5A2, COL11A1, IL2RB, CCR7, MEIS1, ADAMDEC1, MXI1, GFPT2, MUC1, STC1, GPRC5B, CLEC11A, AQP9,
NMU, TXNIP, TMOD1, TKTL1, CHI3L1, SERPING1, RCAN1, IGFBP2, MCTP1, CTNND2, CFD, MAN2B2, HSD11B1, MXRA5, RARRES1, SCARB2, SRGN, TSC22D1, G0S2, CD99

Down-regulated or lower (48):
- AHNAK2 (AHNAK nucleoprotein 2)
- AKR1C1 (aldo-keto reductase family 1 member C1)
- AKR1C2 (aldo-keto reductase family 1 member C2)
- BEX1 (brain expressed X-linked 1)
- BTBD3 (BTB domain containing 3)
- CD24 (CD24 molecule)
- CEBPA (CCAAT enhancer binding protein alpha)
- CHGB (chromogranin B)
- CLTC (clathrin heavy chain)
- CORO1A (coronin 1A)
- CRK (CRK proto-oncogene, adaptor protein)
- DNMT3A (DNA methyltransferase 3 alpha)
- EBP (EBP cholestenol delta-isomerase)
- EIF5A (eukaryotic translation initiation factor 5A)
- FASN (fatty acid synthase)
- GLS (glutaminase)
- GNAS (GNAS complex locus)
- HEATR1 (HEAT repeat containing 1)
- HOPX (HOP homeobox)
- HSPA8 (heat shock protein family A (Hsp70) member 8)
- IDI1 (isopentenyl-diphosphate delta isomerase 1)
- IGFBP4 (insulin like growth factor binding protein 4)
- IGHM (immunoglobulin heavy constant mu)
- IGLL1 (immunoglobulin lambda like polypeptide 1)
- IGLL3P (immunoglobulin lambda like polypeptide 3, pseudogene)
- JMJD6 (jumonji domain containing 6, arginine demethylase and lysine hydroxylase)
- LTBP2 (latent transforming growth factor beta binding protein 2)
- LTF (lactotransferrin)
- MAGED2 (MAGE family member D2)
- MELK (maternal embryonic leucine zipper kinase)
- MREG (melanoregulin)
- MSMB (microseminoprotein beta)
- NEFH (neurofilament heavy chain)
- NEFL (neurofilament light chain)
- NEFM (neurofilament medium chain)
- PCLAF (PCNA clamp associated factor)
- POU2AF1 (POU class 2 homeobox associating factor 1)
- PTPRK (protein tyrosine phosphatase receptor type K)
- SHC1 (SHC adaptor protein 1)
- SMAD7 (SMAD family member 7)
- TBP (TATA-box binding protein)
- TES (testin LIM domain protein)
- TGFBI (transforming growth factor beta induced)
- TGFBR2 (transforming growth factor beta receptor 2)
- TSPAN13 (tetraspanin 13)
- TSPYL5 (TSPY like 5)
- TXLNA (taxilin alpha)
- YWHAE (tyrosine 3-monooxygenase/tryptophan 5-monooxygenase activation protein epsilon)
